Organism: Homo sapiens
Source: Harmonizome dataset Tahoe Therapeutics Tahoe 100M Perturbation Atlas
Set type: drug perturbation
Association: gene-drug perturbation associations by differential expression of gene following drug perturbation
Measurement: gene expression by RNA-seq

Increased expression (100):
- MT2A (metallothionein 2A)
- HSP90AA1 (heat shock protein 90 alpha family class A member 1)
- TMSB10 (thymosin beta 10)
- ANGPTL4 (angiopoietin like 4)
- STAT1 (signal transducer and activator of transcription 1)
- ERRFI1 (ERBB receptor feedback inhibitor 1)
- MT1E (metallothionein 1E)
- IGF2BP3 (insulin like growth factor 2 mRNA binding protein 3)
- HIVEP3 (HIVEP zinc finger 3)
- KMT2E (lysine methyltransferase 2E (inactive))
- RPS12 (ribosomal protein S12)
- CAPRIN2 (caprin family member 2)
- RABGEF1 (RAB guanine nucleotide exchange factor 1)
- ENO1 (enolase 1)
- EZR (ezrin)
- SQSTM1 (sequestosome 1)
- FTL (ferritin light chain)
- RPS3 (ribosomal protein S3)
- BCAR3 (BCAR3 adaptor protein, NSP family member)
- TNFRSF10D (TNF receptor superfamily member 10d)
- RPL12 (ribosomal protein L12)
- RPL23 (ribosomal protein L23)
- RTTN (rotatin)
- WDR26 (WD repeat domain 26)
- SYNCRIP (synaptotagmin binding cytoplasmic RNA interacting protein)
- RPL17-C18orf32 (RPL17-C18orf32 readthrough)
- VCL (vinculin)
- MKI67 (marker of proliferation Ki-67)
- RTN4 (reticulon 4)
- RPS17 (ribosomal protein S17)
- NPM1 (nucleophosmin 1)
- SLC4A7 (solute carrier family 4 member 7)
- SMC4 (structural maintenance of chromosomes 4)
- PTP4A2 (protein tyrosine phosphatase 4A2)
- PSD3 (pleckstrin and Sec7 domain containing 3)
- FOSL1 (FOS like 1, AP-1 transcription factor subunit)
- RACK1 (receptor for activated C kinase 1)
- RPL18 (ribosomal protein L18)
- YBX3 (Y-box binding protein 3)
- RAD51B (RAD51 paralog B)
- PTMA (prothymosin alpha)
- SPRED2 (sprouty related EVH1 domain containing 2)
- SPRY4 (sprouty RTK signaling antagonist 4)
- RPL36 (ribosomal protein L36)
- HPCAL1 (hippocalcin like 1)
- YWHAZ (tyrosine 3-monooxygenase/tryptophan 5-monooxygenase activation protein zeta)
- PLAUR (plasminogen activator, urokinase receptor)
- KMT2C (lysine methyltransferase 2C)
- RPS2 (ribosomal protein S2)
- HMGB2 (high mobility group box 2)
- S100A6 (S100 calcium binding protein A6)
- YWHAG (tyrosine 3-monooxygenase/tryptophan 5-monooxygenase activation protein gamma)
- RPS7 (ribosomal protein S7)
- RRM2 (ribonucleotide reductase regulatory subunit M2)
- BRWD3 (bromodomain and WD repeat domain containing 3)
- POLR2A (RNA polymerase II subunit A)
- F2R (coagulation factor II thrombin receptor)
- KLF6 (KLF transcription factor 6)
- DNTTIP1 (deoxynucleotidyltransferase terminal interacting protein 1)
- SLC20A1 (solute carrier family 20 member 1)
- IFI6 (interferon alpha inducible protein 6)
- USP34 (ubiquitin specific peptidase 34)
- OGA (O-GlcNAcase)
- GPAT3 (glycerol-3-phosphate acyltransferase 3)
- PHF21A (PHD finger protein 21A)
- TBL1XR1 (TBL1X/Y related 1)
- CENPF (centromere protein F)
- CSNK1A1 (casein kinase 1 alpha 1)
- RPLP2 (ribosomal protein lateral stalk subunit P2)
- DDIT4 (DNA damage inducible transcript 4)
- ITGB1 (integrin subunit beta 1)
- RAI1 (retinoic acid induced 1)
- UACA (uveal autoantigen with coiled-coil domains and ankyrin repeats)
- PRDX1 (peroxiredoxin 1)
- SERINC1 (serine incorporator 1)
- ERBIN (erbb2 interacting protein)
- DNAJB6 (DnaJ heat shock protein family (Hsp40) member B6)
- RB1CC1 (RB1 inducible coiled-coil 1)
- KIAA1958 (KIAA1958)
- SNX14 (sorting nexin 14)
- PPP3R1 (protein phosphatase 3 regulatory subunit B, alpha)
- RPS16 (ribosomal protein S16)
- SOCS6 (suppressor of cytokine signaling 6)
- PDE4D (phosphodiesterase 4D)
- YWHAQ (tyrosine 3-monooxygenase/tryptophan 5-monooxygenase activation protein theta)
- SGO2 (shugoshin 2)
- MEF2A (myocyte enhancer factor 2A)
- SEPTIN2 (septin 2)
- SINHCAF (SIN3-HDAC complex associated factor)
- MCL1 (MCL1 apoptosis regulator, BCL2 family member)
- SYNE2 (spectrin repeat containing nuclear envelope protein 2)
- BARX2 (BARX homeobox 2)
- AGTPBP1 (ATP/GTP binding carboxypeptidase 1)
- RNF168 (ring finger protein 168)
- PNISR (PNN interacting serine and arginine rich protein)
- YES1 (YES proto-oncogene 1, Src family tyrosine kinase)
- LGALS1 (galectin 1)
- MBNL1 (muscleblind like splicing regulator 1)
- FAM13A (family with sequence similarity 13 member A)
- ADAM17 (ADAM metallopeptidase domain 17)

Decreased expression (100):
GAPDH TP63 CD44 TMSB4X SEMA3A IMMP2L HSPA5 ZDHHC14 HLA-B SEMA3C CADM2 PABPC1 SRGAP1 SMURF2 EPHA4 DLG1 CANX DST TNS3 CFAP299 ACTG1 RPL35A HSP90B1 MAP1LC3B EHBP1
LMAN1 RIGI RNF213 PARP14 APP DNER PDE10A RASSF8 DDX60L IFIH1 SCD COL5A2 SLC38A2 FMNL2 IARS1 EFNA5 DPYD TMEM123 POTEF SRGN UBC HERC4 PTPRF WARS1 CSMD3
IFIT2 RPS23 HDAC9 TGM2 HMGA1 DENND1A P4HB IL1RAPL1 WDR27 SP100 PHLDB2 TRIO IBTK TM4SF1 ZCCHC7 MYOF VDAC1 SMCHD1 MGAT5 WASF2 MACF1 AHNAK TAPBP SLC39A10 GBE1
ASH1L GNPDA1 RAB7A CMIP GLG1 FNBP4 RPL8 WWTR1 LRPPRC NFAT5 TTC3 SUPT3H ZFP36L1 P4HA1 CUX1 VIM PRRC2B UBE3C APOLD1 CNOT1 GNB1 WDR43 SLC38A1 RSL1D1 KTN1

Set: Tetracycline (hydrochloride)_MIA PaCa-2
Tetracycline (hydrochloride) perturbation in MIA PaCa-2 cell line (Tahoe Therapeutics)
